Organism: Homo sapiens
Source: Harmonizome dataset CMAP Signatures of Differentially Expressed Genes for Small Molecules
Set type: small molecule perturbation
Association: gene-small molecule associations by differential expression of gene following small molecule perturbation
Measurement: gene expression by microarray

Increased expression (97):
- DKK3 (dickkopf Wnt signaling pathway inhibitor 3)
- NSD2 (nuclear receptor binding SET domain protein 2)
- CRLF2 (cytokine receptor like factor 2)
- ADAM5 (ADAM metallopeptidase domain 5 (pseudogene))
- CYTH1 (cytohesin 1)
- TRIM21 (tripartite motif containing 21)
- TNFSF10 (TNF superfamily member 10)
- GABRA5 (gamma-aminobutyric acid type A receptor subunit alpha5)
- GAD2 (glutamate decarboxylase 2)
- PDE4DIP (phosphodiesterase 4D interacting protein)
- HOXD9 (homeobox D9)
- KCND3 (potassium voltage-gated channel subfamily D member 3)
- KCNMA1 (potassium calcium-activated channel subfamily M alpha 1)
- SMAD3 (SMAD family member 3)
- NF1 (neurofibromin 1)
- ATP8A1 (ATPase phospholipid transporting 8A1)
- FFAR2 (free fatty acid receptor 2)
- ZNF675 (zinc finger protein 675)
- FGFR1 (fibroblast growth factor receptor 1)
- BHLHE40 (basic helix-loop-helix family member e40)
- POU2F2 (POU class 2 homeobox 2)
- TOR4A (torsin family 4 member A)
- CASP10 (caspase 10)
- TTC12 (tetratricopeptide repeat domain 12)
- ACVR1B (activin A receptor type 1B)
- CFAP410 (cilia and flagella associated protein 410)
- PARVB (parvin beta)
- MAPT (microtubule associated protein tau)
- LRIG2 (leucine rich repeats and immunoglobulin like domains 2)
- RTEL1 (regulator of telomere elongation helicase 1)
- E2F5 (E2F transcription factor 5)
- TCL6 (T cell leukemia/lymphoma 6)
- CUL4B (cullin 4B)
- CRYBG2 (crystallin beta-gamma domain containing 2)
- OPCML (opioid binding protein/cell adhesion molecule like)
- ATP6V0A4 (ATPase H+ transporting V0 subunit a4)
- LEFTY1 (left-right determination factor 1)
- ADGRF5 (adhesion G protein-coupled receptor F5)
- DUOX2 (dual oxidase 2)
- STMN1 (stathmin 1)
- DCAF11 (DDB1 and CUL4 associated factor 11)
- OVOL1 (ovo like transcriptional repressor 1)
- CARD14 (caspase recruitment domain family member 14)
- PIK3C2G (phosphatidylinositol-4-phosphate 3-kinase catalytic subunit type 2 gamma)
- PVR (PVR cell adhesion molecule)
- USP19 (ubiquitin specific peptidase 19)
- TUBA3C (tubulin alpha 3c)
- GPR161 (G protein-coupled receptor 161)
- N4BP2L1 (NEDD4 binding protein 2 like 1)
- MMP3 (matrix metallopeptidase 3)
- DMPK (DM1 protein kinase)
- MYL10 (myosin light chain 10)
- DNAJC4 (DnaJ heat shock protein family (Hsp40) member C4)
- IBSP (integrin binding sialoprotein)
- GLI2 (GLI family zinc finger 2)
- CACNA1I (calcium voltage-gated channel subunit alpha1 I)
- CAMK4 (calcium/calmodulin dependent protein kinase IV)
- PARVA (parvin alpha)
- UPF3A (UPF3A regulator of nonsense mediated mRNA decay)
- SNAPC2 (small nuclear RNA activating complex polypeptide 2)
- ADCY10 (adenylate cyclase 10)
- JHY (junctional cadherin complex regulator)
- FOXL1 (forkhead box L1)
- SNPH (syntaphilin)
- RUNX3 (RUNX family transcription factor 3)
- SLC25A23 (solute carrier family 25 member 23)
- PDLIM3 (PDZ and LIM domain 3)
- CLCN7 (Cl-/H+ antiporter 7)
- TNK2 (tyrosine kinase non receptor 2)
- FGD1 (FYVE, RhoGEF and PH domain containing 1)
- HGF (hepatocyte growth factor)
- PLAG1 (PLAG1 zinc finger)
- TRIM36 (tripartite motif containing 36)
- LILRB3 (leukocyte immunoglobulin like receptor B3)
- GFER (growth factor, augmenter of liver regeneration)
- ZNF510 (zinc finger protein 510)
- PIK3IP1 (phosphoinositide-3-kinase interacting protein 1)
- OSMR (oncostatin M receptor)
- CACNA1S (calcium voltage-gated channel subunit alpha1 S)
- CTNNA2 (catenin alpha 2)
- SULT2A1 (sulfotransferase family 2A member 1)
- MAPK7 (mitogen-activated protein kinase 7)
- NEDD4L (NEDD4 like E3 ubiquitin protein ligase)
- ZNF76 (zinc finger protein 76)
- HECW1 (HECT, C2 and WW domain containing E3 ubiquitin protein ligase 1)
- DNAI2 (dynein axonemal intermediate chain 2)
- HR (HR lysine demethylase and nuclear receptor corepressor)
- TENM4 (teneurin transmembrane protein 4)
- FAM106A (family with sequence similarity 106 member A)
- CDC25A (cell division cycle 25A)
- ERAP1 (endoplasmic reticulum aminopeptidase 1)
- CTIF (cap binding complex dependent translation initiation factor)
- CAVIN1 (caveolae associated protein 1)
- CD6 (CD6 molecule)
- WHRN (whirlin)
- TCP11L1 (t-complex 11 like 1)
- TAPBPL (TAP binding protein like)

Decreased expression (97):
NBAS, VIM, PTPRU, ELP3, MAP3K8, PLA2G4C, TESK1, CTDNEP1, HIVEP3, SUV39H2, RNF121, ZNF16, SYNC, NPFFR1, PLEKHO2, KIF13B, SLC8B1, ADAM2, FBXO31, ESRP2, DHX57, TRPC4AP, DNAJA4, INO80D, CXXC4,
CAMKMT, GID4, TOM1, PRRG4, RARS1, PLEKHO1, MYL5, METTL16, PGAP6, LRRC20, ZNF37BP, KDM8, NIPAL2, EGFL7, SSBP3, C1orf159, POLR3K, SIRAL2, PAIP2B, ZSWIM1, VGF, CD3D, RASSF8, REEP4, CPAP,
MC1R, SPAG4, PUS1, NUDT2, C1orf21, CLP1, PLD3, NPM3, DNAJC1, PKN1, THYN1, WDR4, SLC9A8, UBE2NL, AMH, PRR7, ZNF204P, ZNF692, RAC3, SP140L, H2AC17, ZNF205, HOXC10, SLC9A2, NDUFS7,
ZNF446, H2AC13, ERCC5, FOSL1, RNF123, PCDHB8, BTF3P12, NR1H2, HNRNPA3P1, KHDRBS2, ASB13, RPAP1, SMYD5, IFT70A, BRAF, ALOX15, ZNF428, LONP2, PRPH, UBTD1, CLN6, C14orf132

Gene set: tyloxapol-6452
